# CPC020 HCC515 6H-BRD-A50774520-10.0

Organism: Homo sapiens
Source: Enrichr library LINCS L1000 Chem Pert
Set type: genes differentially expressed after treatment with a drug or compound
Resource: https://clue.io/

Up-regulated or higher (86):
TMEM258 IGSF9B DR1 ELAC2 ENSA GOLGB1 ASGR2 BRCA2 INVS ATP6V1E1 KIF2C CCR3 KATNB1 LYRM1 NREP PSMD10 MELK RAB27A APOC4 ARHGAP25 STIMATE RNF34 ARHGEF3 HNF4A CYLD
BSPRY BAHCC1 CASP10 CDHR1 ERLIN1 CORO1A HLTF HTATIP2 CCHCR1 AKT3 AMZ2 PTK2B BMP7 TDP2 CRLF2 ECEL1 NUDT7 HSPH1 GAPDH PMM2 KLHL21 CELF1 AASS CCL19 ALDOB
PHGDH CASS4 CALM1 NCR3 SH3BP5 HSP90B1 AGRN IRS1 GRWD1 AKAP13 DENR MAP2K2 NBR1 GYG2 MPC2 ARID1A CREB1 CDK10 CYP3A7 CDC40 CCL25 MEIS3P1 AQP1 GNG5 ERGIC3
PIP4K2B HEBP1 ASH1L ATP2B2 ZNF586 ENTPD6 APOD FAM149B1 RITA1 DICER1 HLF

Down-regulated or lower (85):
ANAPC5, APRT, ASMT, ATP2A3, AZI2, BCAR3, BIN3-IT1, BZW1, CACNA1I, CAPNS1, CD44, CDC14A, CDKN1A, CHRNE, CIB2, CLIC4, COL4A3, CPNE3, CPOX, CTRB2, DKFZP434A062, DNAH3, DOCK2, DUSP7, DYRK1B,
F3, GABBR1, GNL3L, GRIN1, GRK6, GUF1, HAVCR1, HFE, HTR3A, HUNK, HUS1, ID4, IDH3A, IPO13, IPO9, IQCH, KCNA2, KCNJ5, KIF22, LEPR, MBNL1, MFNG, NPAS2, NPRL3, NR2E3,
NRCAM, NRF1, NRXN2, P2RY14, P2RY2, PARP2, PCLAF, PIGH, PPID, PPP2R5D, PRKCI, PTPN13, PVALB, PVR, RASA1, RB1, RBCK1, SEC63, SOS2, SULT1E1, SYNE2, TACC2, TAF6, TALDO1, TANC2,
TAX1BP1, TBC1D1, TEAD3, TERF1, TOX4, UBE3C, YRDC, ZFAND5, ZNF10, ZNF274
